# calcitriol homo sapiens gpl570 gse35925 chdir

Organism: Homo sapiens
Source: Enrichr library Drug Perturbations from GEO 2014
Set type: genes differentially expressed after treatment with a drug or compound
Resource: http://www.ncbi.nlm.nih.gov/geo/

Up-regulated or higher (222):
ABCA8, ABCC9, ABI3BP, ACKR1, ADAMTS1, ADD3, ADH1B, ADIPOQ, ADM, AK3L1, AMFR, ANGPTL1, ANKRD29, APOD, APOLD1, ARHGEF7, ATF3, BEX2, BMPR1B, BRINP3, C7, CA2, CAMK1G, CAPN6, CAVIN2,
CCL19, CCN1, CCN5, CD300LG, CD36, CD52, CD69, CDO1, CFD, CHI3L1, CHRDL1, CLDN11, CLDN5, CMTM7, CMTM8, CNR1, COL6A6, CSN1S1, CST9L, CSTA, CXCL2, CYBRD1, CYP4X1, DACH1, DCLK1,
DOCK9, DPT, DPY19L2, DSEL, DUSP1, EDNRB, EFNA5, EGR1, EGR2, EGR4, ELP1, EMCN, EMP1, ENPP2, ESRRG, EZH1, FABP4, FABP7, FAM13A, FAM13C, FAM168B, FAM3B, FGF13, FHL5, FOSB,
G0S2, GEM, GLYATL2, GNAI1, GPC3, GPD1, GPR183, GPX3, GSTM5, H19, H2BC8, HBEGF, HDAC9, HMGB3P30, HSD17B2, IGF1, IL33, ITIH5, ITM2A, JUN, KCNE4, KCNJ8, KLF5, KLRB1, LAMA3,
LEP, LHX8, LINC-PINT, LOC284801, LOC727924, LPL, LRRC70, MALAT1, MALSU1, MATN2, MCOLN3, MECOM, MEOX1, MEOX2, MGP, MIR21, MKX, MMP12, MRC1, MUC15, MUC7, MYH11, NAMPT, NCALD, NDUFB4,
NEFH, NFIA, NIPBL, NLGN4X, NOL4, NPY2R, NR2F1, NR4A1, NR4A2, NR4A3, NRIP3, OGN, OSBPL6, OSM, P2RY14, PCOLCE2, PDE1A, PDE5A, PEG3, PEG3-AS1, PER1, PIEZO2, PIGR, PLAAT1, PRNT,
PROSER2, PRR16, PTCHD1, PTGER2, PTGER3, PTGS2, PTN, PTPRZ1, PTX3, PXDNL, RALYL, RASSF6, RBP4, RBP7, RET, RETREG1, RGS1, RGS18, RGS2, RHOJ, RHOU, RSPO3, RTL9, RUNDC3B, S100B,
SAA2, SCARNA17, SCARNA2, SCG2, SCGB1A1, SERHL2, SERPINA5, SERPINE1, SERPINI1, SESN3, SFRP1, SFRP4, SGK3, SH3BGRL, SH3BP4, SIX1, SLC26A3, SLC2A3, SLIT2, SLITRK6, SNORA72, SOSTDC1, SOX7, SPAG16, SRARP,
ST6GALNAC3, SYNM, SYNPO2, TBC1D4, TCEAL7, TESC, TGFBR3, TGIF1, THRSP, TM4SF1, TMEM108, TMEM71, TXNIP, UGT2B17, VMP1, WIF1, WNK4, XK, ZBTB10, ZC2HC1A, ZFP36, ZNF331

Down-regulated or lower (144):
- AAGAB (alpha and gamma adaptin binding protein)
- ADAM1A (ADAM metallopeptidase domain 1A (pseudogene))
- AGAP1 (ArfGAP with GTPase domain, ankyrin repeat and PH domain 1)
- ALDH1L2 (aldehyde dehydrogenase 1 family member L2)
- APOL9A
- AQP3 (aquaporin 3 (Gill blood group))
- ARNT2 (aryl hydrocarbon receptor nuclear translocator 2)
- BANK1 (B cell scaffold protein with ankyrin repeats 1)
- BMP7 (bone morphogenetic protein 7)
- BPIFB1 (BPI fold containing family B member 1)
- C1QTNF3 (C1q and TNF related 3)
- CARTPT (CART prepropeptide)
- CATSPERB (catsper channel auxiliary subunit beta)
- CEACAM5 (CEA cell adhesion molecule 5)
- CEACAM6 (CEA cell adhesion molecule 6)
- CEMIP (cell migration inducing hyaluronidase 1)
- CENPV (centromere protein V)
- CLDN1 (claudin 1)
- CLN8 (CLN8 transmembrane ER and ERGIC protein)
- CNTN1 (contactin 1)
- COCH (cochlin)
- COL10A1 (collagen type X alpha 1 chain)
- COL11A1 (collagen type XI alpha 1 chain)
- COL12A1 (collagen type XII alpha 1 chain)
- COL13A1 (collagen type XIII alpha 1 chain)
- COL2A1 (collagen type II alpha 1 chain)
- COMP (cartilage oligomeric matrix protein)
- CORIN (corin, serine peptidase)
- CPB1 (carboxypeptidase B1)
- CYP2A6 (cytochrome P450 family 2 subfamily A member 6)
- CYP4B1 (cytochrome P450 family 4 subfamily B member 1)
- DIO2 (iodothyronine deiodinase 2)
- DKK1 (dickkopf Wnt signaling pathway inhibitor 1)
- DNAJC5G (DnaJ heat shock protein family (Hsp40) member C5 gamma)
- EDIL3 (EGF like and discoidin domains 3)
- FAM201A (family with sequence similarity 201 member A)
- FAM30A (family with sequence similarity 30 member A)
- FAR2 (fatty acyl-CoA reductase 2)
- FBXL18 (F-box and leucine rich repeat protein 18)
- FGB (fibrinogen beta chain)
- FLJ44896
- FLRT3 (fibronectin leucine rich transmembrane protein 3)
- FNDC1 (fibronectin type III domain containing 1)
- FOXK1 (forkhead box K1)
- FST (follistatin)
- GAD1 (glutamate decarboxylase 1)
- GDPD3 (glycerophosphodiester phosphodiesterase domain containing 3)
- GJB2 (gap junction protein beta 2)
- GLIS3 (GLIS family zinc finger 3)
- GPR26 (G protein-coupled receptor 26)
- GPR87 (G protein-coupled receptor 87)
- GREB1 (growth regulating estrogen receptor binding 1)
- GRP (gastrin releasing peptide)
- HAPLN1 (hyaluronan and proteoglycan link protein 1)
- HBA1 (hemoglobin subunit alpha 1)
- HBA2 (hemoglobin subunit alpha 2)
- HBB (hemoglobin subunit beta)
- HBG2 (hemoglobin subunit gamma 2)
- HIRA (histone cell cycle regulator)
- HSD17B6 (hydroxysteroid 17-beta dehydrogenase 6)
- IL23R (interleukin 23 receptor)
- ING5 (inhibitor of growth family member 5)
- INHBA (inhibin subunit beta A)
- INHBB (inhibin subunit beta B)
- JRK (Jrk helix-turn-helix protein)
- KCNK5 (potassium two pore domain channel subfamily K member 5)
- KCNS3 (potassium voltage-gated channel modifier subfamily S member 3)
- KLF13 (KLF transcription factor 13)
- KRT23 (keratin 23)
- KRT6C (keratin 6C)
- LIPK (lipase family member K)
- LOC100286909
- LOC100287017
- LOC100505956
- LOC100506013
- LOC100510519
- LOC728606
- LONRF2 (LON peptidase N-terminal domain and ring finger 2)
- LRPAP1 (LDL receptor related protein associated protein 1)
- LRRC15 (leucine rich repeat containing 15)
- MAP3K9 (mitogen-activated protein kinase kinase kinase 9)
- MAVS (mitochondrial antiviral signaling protein)
- MFAP3L (microfibril associated protein 3 like)
- MFAP5 (microfibril associated protein 5)
- MGAM (maltase-glucoamylase)
- MICAL2 (microtubule associated monooxygenase, calponin and LIM domain containing 2)
- MIR214 (microRNA 214)
- MMP13 (matrix metallopeptidase 13)
- MMP3 (matrix metallopeptidase 3)
- MUC16 (mucin 16, cell surface associated)
- MUC20 (mucin 20, cell surface associated)
- NANOS1 (nanos C2HC-type zinc finger 1)
- NFYA (nuclear transcription factor Y subunit alpha)
- NTM (neurotrimin)
- NTN4 (netrin 4)
- NTS (neurotensin)
- PCSK6 (proprotein convertase subtilisin/kexin type 6)
- PDXK (pyridoxal kinase)
- PLAT (plasminogen activator, tissue type)
- PLAU (plasminogen activator, urokinase)
- PLPP4 (phospholipid phosphatase 4)
- PMEPA1 (prostate transmembrane protein, androgen induced 1)
- PP14571
- PPP2R2C (protein phosphatase 2 regulatory subunit Bgamma)
- PROM1 (prominin 1)
- PSG4 (pregnancy specific beta-1-glycoprotein 4)
- PSG5 (pregnancy specific beta-1-glycoprotein 5)
- PSG9 (pregnancy specific beta-1-glycoprotein 9)
- PWWP3B (PWWP domain containing 3B)
- RAB22A (RAB22A, member RAS oncogene family)
- RIMS3 (regulating synaptic membrane exocytosis 3)
- RNF34 (ring finger protein 34)
- S100A2 (S100 calcium binding protein A2)
- SCGB1D2 (secretoglobin family 1D member 2)
- SCGB2A2 (secretoglobin family 2A member 2)
- SCIN (scinderin)
- SDR16C5 (short chain dehydrogenase/reductase family 16C member 5)
- SERPINB2 (serpin family B member 2)
- SERPINB5 (serpin family B member 5)
- SFTPA2 (surfactant protein A2)
- SLC6A6 (solute carrier family 6 member 6)
- SLC7A2 (solute carrier family 7 member 2)
- SOX11 (SRY-box transcription factor 11)
- SPOCK1 (SPARC (osteonectin), cwcv and kazal like domains proteoglycan 1)
- SPRR1A (small proline rich protein 1A)
- ST6GAL2 (ST6 beta-galactoside alpha-2,6-sialyltransferase 2)
- SUGCT (succinyl-CoA:glutarate-CoA transferase)
- SULF1 (sulfatase 1)
- SYT1 (synaptotagmin 1)
- TBC1D16 (TBC1 domain family member 16)
- TFF1 (trefoil factor 1)
- TGFBR1 (transforming growth factor beta receptor 1)
- TINCR (TINCR ubiquitin domain containing)
- TMEM45B (transmembrane protein 45B)
- TNFRSF11B (TNF receptor superfamily member 11b)
- TRIM25 (tripartite motif containing 25)
- TTC22 (tetratricopeptide repeat domain 22)
- TTC9 (tetratricopeptide repeat domain 9)
- UBE2QL1 (ubiquitin conjugating enzyme E2 QL1)
- VTCN1 (V-set domain containing T cell activation inhibitor 1)
- ZC3HAV1 (zinc finger CCCH-type containing, antiviral 1)
- ZFP81
- ZNF710 (zinc finger protein 710)
- ZNG1F (Zn regulated GTPase metalloprotein activator 1F)

Study: GSE35925
